Set: CPC020 HA1E 6H-BRD-K02562327-10.0
Species: Homo sapiens
Database: Enrichr library LINCS L1000 Chem Pert
Set type: genes differentially expressed after treatment with a drug or compound
Resource: https://clue.io/

Up-regulated or higher (44):
FAM153A, CALHM2, PPFIBP2, ARHGEF3, FUBP1, CRYGC, PPIA, TJAP1, GYS1, SNX3, RNH1, NAV2, CEBPD, ECD, CRTC3, TBP, IL27RA, CASKIN2, IL22RA1, ANK2, CRY2, MEST, FAM149B1, HLA-DRA, CCDC144A,
DNAJC15, CACYBP, GRK6, CHRNA2, AKT3, H2BC8, ADD3, IL13RA1, IGHM, NOP14-AS1, CD164, CARMIL1, KDM4A, VPS26C, ELOVL6, MVB12B, INPP5B, CMC4, BEX4

Down-regulated or lower (24):
ADD3 APEH ATP2B2 BCLAF1 CAPN1 CASZ1 CD164 CEP135 CREBBP CRHR2 CUL9 FKBP4 GGCX GPR135 HADHB HCG4B LYRM1 MRPL19 OXA1L PSMD9 RALGDS SMYD3 STAT3 VIPAS39
